# CRCGN016_MCF10A.TP53.M_24H:C07

Organism: Homo sapiens
Source: Harmonizome dataset Carcinogenome Chemical Perturbation Carcinogenicity Signatures
Set type: small molecule perturbation
Association: gene-small molecule perturbation associations by differential expression of gene following small molecule perturbation
Measurement: gene expression by L1000 assay

cw-051 perturbation at 24 h in MCF10A.TP53.M (Carcinogenome)

Increased expression (1000):
WIF1, HMOX1, DDX10, P4HA2, NUCB2, ZW10, CCND1, SNX11, CADM1, TXNRD1, GLRX, KLK1, CIAO3, PHKG2, KLHL9, RAP1GAP, GARS1, GDPD3, TXNL4B, EPHX1, GCLM, UBQLN2, FBXL12, RNF208, COL11A1,
MTCH1, TIMP2, GHR, SQSTM1, MAMLD1, NGRN, EDN1, USB1, ACOT13, COPZ2, SMNDC1, GTPBP2, TNFAIP8L2-SCNM1, NFE2L1, TESK1, SLC2A10, B3GNT3, FOXO4, LIN37, FUT1, DNMT3A, ZNF232, WDR7, GFOD1, PPOX,
PROP1, GALNS, H2BC21, GUCA2A, ZNF451, PAIP2B, TAC3, CAB39L, SARS1, BMP4, FICD, ABCF1, ADAMTS5, CHN1, KATNIP, CEACAM4, MTFR1, RALA, SLC1A4, PTPN4, YIPF3, STIMATE, EDEM1, CLK3, ITFG1,
DYRK3, MAFG, MSTO1, CPSF4, EIF2B4, NXPH3, MMP9, CA5B, BTG1, MZB1, ICAM5, LOC107985101, ZFHX4, MACO1, H1-2, NMRK1, LEFTY1, DNAJB9, KIF3B, GARRE1, MAST3, TRAPPC6A, TRIM39-RPP21, SH3BP5, PRDM14,
OSGIN1, CDK3, CLDN6, C2CD2, CAPN9, ABCB6, SIL1, ZNF500, ADAM11, ZNF589, COA7, SLC35A1, ZG16, IGF2R, CCDC87, WNT11, PTPRT, TRIM13, C3AR1, ISG20, FBXL18, BNIP3, SAMD4B, ARHGAP32, PTK2B,
SEMA7A, EMC2, CDKL3, H2AC6, SLC22A14, ABHD4, PODNL1, AQP8, SDK2, TSPO2, MBD1, IL1RAPL2, LOC128125814, TMPRSS6, DLX2, STON1, EGF, DHX16, GFPT1, UGDH, TRIM62, RHCE, NXPE4, DLX5, FGFR4,
ARHGEF2, HINFP, SMIM40, CHRM5, OR2C1, OR10H3, CRELD2, XRCC2, RING1, HSPA1B, HERPUD1, RNF25, THEMIS2, CCNP, FAM114A1, HSPA1A, TRIB1, BEST2, ATG13, WASHC5, KATNB1, HHLA1, LAMP3, JHY, MBD5,
MYL9, CDKN2A, PPP1R16B, STARD5, WARS1, CCDC71, GSTZ1, NHLH1, ADAM9, ALAS1, EDC3, RGCC, ZNF354A, PSMB10, ZNF415, ELL3, CTSL, LOC102724560, SLC29A3, DUSP11, GRIN2A, LY6G6C, DFFA, RNF39, CNMD,
AVEN, DNAH2, CCL3L3, GID4, NUPR1, PDE1B, THY1, ZRSR2, TDP2, ZKSCAN4, SARM1, EIF2AK3, HTRA1, PHLPP2, MLLT11, MMP2, KREMEN2, PRKRA, SIK2, GPRC5D, WIPI1, BBC3, ATP6V0D1, GNAI1, DIP2C,
IER5, SCGB2A2, CELA2B, ELMO3, PSG11, RARG, NXF3, MATN2, INHBB, CTSF, FKBPL, EFR3B, THBS3, VIPR1, GPR15, KRT83, COLEC12, GCC1, LRRK1, ANGPTL2, PTCD2, CNTN2, ASCL3, LALBA, DYNC2H1,
GJB4, ADGRG1, PIK3R2, OSBP, STX4, FOS, CUTA, MS4A12, KLK13, GDAP2, CA6, CLIP3, IGFBP5, MSX2, TMEM74B, CAMTA2, PRTN3, KIAA1614, COMP, ZNF250, NXPH4, CYP11B2, PDE8A, KIR2DL4, RBPJL,
C2CD2L, SLC15A3, JRKL, HSF4, BRME1, CTRL, CLDN8, SNX13, CHAC1, CNNM2, GJA1, TBC1D8B, KLF13, NTNG2, ZMAT5, WDR55, AKR1C3, STAG3, EVI2A, AICDA, TJAP1, ARSA, IPO13, HNRNPC, PPFIA2,
DTX3, NR5A2, DNASE2, MAD2L1BP, ARMCX5-GPRASP2, CNGA1, PPARD, CA7, HOXC5, SOX2, SLC6A9, SLCO3A1, TRIP11, RASAL1, SHISAL1, CCNA1, TULP2, AKR1C1, CAMSAP2, PRAMEF10, MXI1, SEMA5A, HTR6, PHEX, GPR137B,
ZNF202, TXNL1, PNLIPRP1, RAB6B, DOK5, UGT2B15, RASL10A, BUB1B, GDPD2, CBX1, GSDMB, AIRIM, RUSC2, RPS6KA6, ZNF423, AP3S2, ADGRG3, ZNF85, DRP2, ZNF711, SEC14L5, BRAF, GRAMD1C, ADAP2, RCBTB2,
KCNN1, ATG10, IFNA7, RLBP1, KLHL18, MOSPD1, OR1D2, INO80D, ABCC1, CACFD1, VEGFA, PIK3CA, CTXND1, CNPY3-GNMT, PLPPR4, RNF122, SLC39A2, YIPF1, MAN2C1, BCL2L2, EMSY, ZMIZ1, SLC38A2, COL6A3, RHAG,
SART1, RETN, TPBG, PDIA3, PLIN2, HHIPL2, SIGLEC6, DDN, H2AC7, CBX7, TBPL1, SPMAP2, CIBAR1, OR1G1, STXBP5L, SOSTDC1, SPTA1, GFRA4, TEK, PLA2G4A, SNAPC4, CELF3, HSD11B2, TCIRG1, SSTR4,
ARHGAP25, RTN2, PAMR1, ARID5B, UNC5B, LRFN3, MYBPH, EGR4, BPHL, CTC1, BTNL3, RAD54L2, PCK2, TGM5, DAB2, CEP164, STK38, HAO2, BACE1, RFNG, SPDEF, SH3GLB1, FYN, EML1, KCTD15,
SSTR2, RAB17, CA4, TTLL7, SLC5A2, SASH1, TREM2, GRIP2, WFS1, ZNF195, EMP2, XYLT1, SLC7A11, E2F4, DCAF4, TBCC, MEF2C, PPP2R5B, P2RX4, CCDC15, PHF1, PSG7, FAH, PID1, HOXB2,
FAAP24, ZNF286A, STYXL1, SKAP1, GDI1, IL33R, MEF2B, FRMPD4, CEBPG, ZNF688, NRL, MOCS1, ARHGEF15, GRB7, BPGM, EFCAB6, SOWAHC, VAC14, CD80, KCNMB4, NDRG4, UGT2B17, GUCA2B, NOTCH4, SCN10A,
SELENBP1, LHX3, GPR50, MED9, MXD3, FGFR2, ASXL3, CARS1, GRM5, JADE3, NRSN2, UBE2L6, TCP11L1, FKBP8, GPR19, STUM, CYP4F11, SST, B3GALT4, ATRNL1, PCSK7, ANO2, FOXH1, GNAT2, APBB3,
DGKI, BDKRB1, SLC17A4, ARL4D, DNAAF3, CELSR3, BSDC1, ZFAND3, SGF29, FCGBP, FBXL7, UPK1A, PCDH9, EMC3, GEMIN8, DNAJA4, GP9, GPR153, PRSS16, SUPV3L1, RIMS3, DNASE1L2, CLEC5A, GPR12, SH2B2,
IL17RA, PPIB, NEU3, NKX3-2, PCDH12, PPT2, ALLC, ZSCAN9, COXFA4L2, CNNM1, SLC25A14, TRIM10, ELF5, GAREM1, SPIN2A, ST3GAL5, TMEM212, CLDN17, BAG6, SLC13A4, PIGL, GRPR, DCSTAMP, GPX2, NHERF4,
TACR2, PDGFRB, IL17RB, ACVRL1, FCGR2B, BMP8B, PACS1, STAB2, NTRK2, PALMD, CRYBA4, MAPK7, CYP26A1, ARMCX3, EFNB3, ABI2, STS, ACVR2B, ATP2A3, H2AP, ZKSCAN3, EPN3, PTPN7, WDR46, RBM15B,
MAPRE2, NANOS1, GPR31, FCGR2A, UBFD1, RIOK2, IL15RA, PLEKHA8, PAX7, SLC9A3, TAF5L, PAFAH1B2, CACNG4, CPLX3, TMEM41B, ROBO3, ADGRL4, TET3, GNB3, LOC102724652, ESRRG, CTNS, FST, TACO1, SCN3A,
POU2AF1, FSTL4, TAS2R16, NPFFR1, NCS1, LMO3, ABHD5, ALOXE3, MMP13, PGLYRP4, TRIB3, TTC21B, FAM110B, DIPK2B, IFNAR1, FSCN3, ZNF93, NOMO3, CPLANE2, ART4, TP73, DAGLA, PDE7B, TNFSF18, ZNF235,
DUSP21, IFRD1, SYT13, MMP24, CAMKV, SCN8A, IL1R1, MCHR1, ADAM30, CRIPTO3, HESX1, CHRM4, TBCE, NIT1, TSHZ2, RASGRP3, ZNG1A, SYNGR4, RIPK1, HYOU1, SLC38A7, HTR3B, NCF2, TRHDE, ZFYVE9,
CYP7B1, CYP39A1, UCMA, CEACAM21, RSPH6A, DNAJB2, ARC, H2BC4, RAB3A, LPAR6, EXTL1, TCP11, SLC5A7, TBX6, PDXDC1, SEMA4A, SLC7A4, SNPH, APOE, PELI1, ZNF514, PUS3, INKA2, CLDN14, ARMCX4,
ZC4H2, HPCA, PTPN6, SHC2, SLC6A16, LUZP4, GREB1L, SLC6A13, NRCAM, ZNF212, MIMS2, APOL5, KDM5C, SPATA7, TNFRSF10D, ERBB4, PSG6, CEACAM7, PMFBP1, TWIST1, TREML2, PRSS50, H2BC3, SERPINE1, GAL3ST4,
TNFRSF13B, KCNB1, CLCA4, TES, CXXC1, PALM, N4BP1, BRF2, IDO1, GPC1, BRINP1, CD2AP, GBA3, EBI3, AP1G1, CASP10, ADAMTS12, CETN1, RASL11B, GYPC, MUC2, GNRH2, P2RX2, ACKR3, TAGLN,
GREM1, CALHM2, RMDN3, DUSP8, INHBC, NVL, WBP1L, PCDHB1, CRABP1, EMILIN2, PLA2G6, PYHIN1, MAPK11, ENTREP2, ABCC8, H1-5, NEUROD6, SRCAP, AJAP1, PPP2R2B, HIVEP1, KLC3, DMXL2, GPR63, UPK2,
H2BC5, ZFPM2, IQSEC2, FRMD1, CLN3, HTR1B, IL23A, BAMBI, ARID3B, KCNJ14, PTGS2, FLOT1, FEZF2, SLAMF1, HEY2, MAGI2, ZNF345, ESR2, MON1B, IDH2, RHEX, FXYD3, HMBOX1, CRMP1, LYZL6,
CSNK2B, TRNAU1AP, ERV3-1-ZNF117, MMP12, HROB, ZSCAN32, CRYGD, NECAB2, GNGT2, FFAR1, ADM, KCNK12, H1-3, PLA2G2F, EMX1, TMEM47, CHP2, NEUROD4, CAMK1D, AMN, SNAI2, TBC1D30, OPN1MW3, IL19, MAP1B,
BTN2A1, ATM, PRMT8, PPP1R14D, E2F2, KCNE2, ARRB2, MOGAT3, KCNA1, GRIA1, PTPRC, CLIC5, PAPSS2, RNASEL, DOC2B, RBM4B, DRD5, ERN1, RARS1, ARHGEF7, RAI14, TAS2R1, WRN, SNTA1, SLC9A2,
GFOD2, GALNT8, NKAPD1, STX12, TPO, OR10J1, BMP10, TSPAN7, BLK, ZNF79, GPER1, CRYBB1, VTI1B, TLN2, VNN2, PAFAH2, MAPK12, CD101, MAFB, CELSR2, PDHA2, XKR8, SCAMP5, HEYL, SURF1,
SLC26A3, ADCYAP1, NOCT, RABEP2, ACTL8, ZBTB48, CSRNP3, SLC1A5, P2RY4, GCG, PHOX2B, PPFIA3, IL22, PEX5L, CDIP1, ALOX15B, KLHL35, TCF7, EEF2KMT, GCNT4, OSGIN2, KRTAP5-3, SCPEP1, B4GALNT1, ACVR2A,
HSPA1L, PLEKHO2, TOX3, LAP3, MICAL3, A1CF, STX8, RAB21, SEL1L, ALX3, FSHR, H2BC14, DCUN1D4, BTRC, CUBN, GJA8, LINC02854, GATA1, THSD1, TNF, ST3GAL2, PMAIP1, ENGASE, NALF1, H4C15,
SLC26A4, TENM3, MAPK8, PFKFB1, SLC27A3, RNASE2, ENAH, PTPRF, CHRM3, DELE1, PGPEP1, ST18, KDM4A, MMAB, DDAH2, TRIM2, SOX10, LCN2, ACAN, GPR21, DNASE1, SMPDL3B, CHKB, ARL4C, ATOH1,
ZNF91, PIGR, LMX1B, IFNA21, LRRC8B, OPTN, KIR3DL1, MTERF4, GNG13, ZNF682, MC1R, UCP2, CCDC177, RORC, EPAS1, WNT5B, UBE2O, MS4A3, JCAD, DLX4, ASIC4, FCER1G, ARPP21, LOC127933115, MNDA,
ST7L, KCNS1, SNAP29, H3C7, PGBD5, REC8, AK5, RTL8A, RNASE12, ZNF35, MT-ND5, CD248, HTR2A, INPP5K, CDSN, COLQ, TAOK2, ERVMER34-1, HSF1, LY9, SP4, ZBTB39, TRPV5, ESM1, PLAAT2,
KEL, CALML3, KCNJ6, ADAMTS2, LY6H, KLF15, DOCK4, FAXDC2, PDE8B, PRR14, VAMP1, RIMBP2, CDC42BPA, BMP6, RIC3, NOS1AP, PCDH17, SLC5A5, EPX, ZNF75D, NFKBIL1, RUNX1T1, VTCN1, CHRM2, CD200

Decreased expression (1000):
PCNA, CHIC2, TARBP1, CD81, CDC20, PFN1, MSMO1, ANXA2, HDAC2, MYC, RSU1, UQCR10, ADRB2, SLC35F2, UBE2C, CRTAP, HOXA5, FPGS, S100A4, CCNA2, GLOD4, IARS2, TOP2A, POLR1A, BACE2,
STMN1, PYGL, LBR, SDHB, UBP1, EZH2, BCL7B, ANXA7, KRT14, OAT, TIMM9, C1QBP, NLRP2B, STK25, AURKA, TEX10, MGST2, GALE, PSMG1, HOXA10, KIF20A, PAFAH1B3, FAM216A, RNPS1, STUB1,
CASC3, KIF14, MCM3, NDUFB6, OXCT1, AKT1, GTF2A2, CCNB2, NUSAP1, SUPT16H, HMGCS1, CDK1, MRGBP, FXN, FIS1, TSPAN3, PDHB, FKBP3, ARGLU1, TOP2B, RAD51C, DCK, FASTKD5, OXA1L, EML4,
CDK4, COQ2, SYPL1, CLTA, BLCAP, ELAC2, PSME1, MED4, ZDHHC6, CPNE3, SEMA4D, LDHD, DLGAP5, TACC3, ERH, ZNF274, ANP32E, C2CD5, TSEN34, SNRPE, TM9SF2, NNT, HNRNPA2B1, GADD45GIP1, SHOC2,
MRPL3, NPR2, ARFIP2, KDM1A, EPB41L2, SLC25A46, CAB39, ABCE1, PRCP, SNRPF, NPY, ELOVL6, XPNPEP1, HMGN1, NUP133, LSM4, ARL6IP1, NDUFA3, NUP85, SNX24, PHF2, RBM3, RUVBL1, RAI1, PPP4R1,
GYS1, TMEM33, NIPSNAP2, TTK, DENR, TMEM109, SRSF9, SH3D19, ALG6, TMCO1, PCBD1, TMX1, EBNA1BP2, LGALS3BP, IGFBP7, CDK7, CHEK2, CEP55, PSMB8, CCL19, CAPN7, PRPF4, MRPS2, INPP5A, MELK,
HDAC1, SLC35D2, MSL2, SNRPD2, PTPN12, ANKRD17, SUV39H1, G3BP1, NPC2, UBE2N, SLC27A5, MAD2L1, TATDN2, GLB1, LRBA, POLE2, SLC37A4, ATP6V1G1, CDK2, EAPP, CDK2AP1, TIMM23, IDH3A, CSTF3, PUS1,
DCTD, RBBP4, PPP2R1A, USP1, INSIG1, SOX15, SPTLC1, PSRC1, PARP4, U2SURP, AKR7A2, EGLN1, YTHDF2, EXOSC4, GRWD1, PLAC8, SEC23A, PGM1, MRPL33, FDFT1, PIK3R4, MOAP1, ARL6IP5, NELFCD, UBE3C,
CDC25B, UNC119B, EXOC1, TUBB6, ICAM3, NEDD8, ZBTB35, PRELID3B, SUB1, RALB, UNG, HNRNPR, NAT10, HNRNPK, GCSH, GZMK, TSPAN6, HNRNPH2, RYK, WDR43, MED24, CRYL1, GTF2H5, MRPL12, SLC25A36,
NCOA4, MRPL23, PTER, SIGMAR1, EIF4E, AGPAT5, ADH5, PITRM1, CDCA3, ENTR1, PPP1R8, HMGB2, POLE3, SPPL2A, MRPS30, CAPNS1, PPA2, INTS13, NUP43, MEMO1, RNASE7, IFITM2, CBX3, CDC123, NIT2,
SPG21, SACM1L, RMI1, SUMF2, SKP1, BICD2, GOLPH3, VRK1, XPO1, LYPLA1, APPL1, MPHOSPH9, PUM2, DNAJC9, PNKP, NPLOC4, GOLM1, ADGRE5, TOR1AIP1, PUF60, GRSF1, KANSL1, PBK, ERMP1, PSIP1,
TMOD3, ECHS1, NHERF1, SNX6, ACTR10, PEX3, COMMD3-BMI1, NME4, CAPZA2, POLR2L, ETV1, PEBP1, TRAPPC3, BIRC5, ANKRD10, LINC02762, BUD23, SLIRP, TMED2, SNRPG, UBA3, CLOCK, SLC25A2, PEX11B, ELAVL1,
AFG3L2, ACKR1, TDRD7, ANP32A, NOAZFP, GNAI2, CDKN3, HNRNPUL1, UBR7, NAA15, DBF4, UBE2M, INPP5F, PRMT1, TRMT5, CST3, FSTL3, WAPL, IQGAP2, PM20D1, NUP205, DEPDC1, ASAH1, SIX1, TRIP13,
IFITM3, RBM14-RBM4, BST2, CMTM6, LYSET, UBE2E1, UBB, RACGAP1, PMF1-BGLAP, KANSL2, CSE1L, STAT3, HNRNPM, HSDL2, AP5M1, PRPS2, COASY, RUVBL2, SESN1, PWP1, TNFRSF1A, SULT1C4, CD34, SNRPB2, POLR2F,
VPS26A, PPIE, CKAP5, BHLHE40, ADI1, YWHAB, DNM1L, TUBA1C, RFX7, ATP5IF1, PIP4K2B, CORO1C, VWA1, IDI1, PLCB3, RDH11, CENPA, MCM9, SLC22A5, NUP93, B4GAT1, ACO1, GUF1, MYO5C, TRIP6,
TIGAR, SRSF3, RPS6KA3, TRIM28, FN3KRP, NHP2, TGFBR2, RNPEP, STOML2, PTBP3, MNAT1, TUFM, ARHGAP10, TBP, CKLF-CMTM1, SRSF2, DAZAP1, SNRPB, HSPA4L, SELL, HNRNPF, ACSL3, PSMD10, RPH3AL, TAF15,
ISCA1, HADHB, TFAM, SACS, RAN, CHPT1, APH1A, TSPAN4, SNRNP25, CIRBP, SCARB1, GNG10, NUDT1, SPINT2, LAMTOR5, PRUNE1, NCKIPSD, MAP3K6, TIA1, ADO, WDR1, B2M, JPT1, ARL6IP4, PFAS,
CRTAM, BLVRA, SELENOW, TCERG1, GRPEL1, PHB2, PPM1F, HMGN3, GTF2E2, DES, SLC19A2, BZW1, CLN5, RTRAF, MBNL1, TWF2, PRKCH, HNRNPDL, CD151, GNPDA1, HSPA14, RFC3, MAP3K4, NOLC1, HSPB1,
AP1S2, TMEM43, DDIT4, CDCA4, TSPAN14, IBTK, S100A9, ETFB, TUBA1B, IL18, KIF2C, BTBD1, SLC2A8, LSM7, PRC1, MRPS7, AKAP10, CBFB, MEAF6, DDX54, DNAJC15, SELENOF, CPVL, EFHD2, AGTPBP1,
SKIC8, HACD2, RPL36, PARP1, MRFAP1L1, KLF2, NDUFC1, ANXA3, HMG20B, HMGB1, HSBP1, GPS1, MLEC, BCLAF1, QDPR, ASF1B, NT5C, GMPR2, MRPL9, ETV4, HIPK3, SRRD, CCT3, PAXIP1, SERPINB6,
EIF2B1, RBM47, CTNNAL1, SLK, OXSM, WDR82, CANT1, INPP4B, HOXA7, GALNT11, CAPRIN1, NEK9, TBC1D2, UTP20, GINS2, YME1L1, TIMM13, ECHDC1, PMEPA1, TLE1, ZWILCH, ACTG1, SF3B3, PISD, PSMG2,
CNIH1, MRPS35, TRIOBP, TJP2, POTEF, TMEM185B, GPD1L, PDCD5, PCMT1, RAD23B, NDUFA1, HEXIM1, OPA3, ALDH18A1, DZIP1, TXNDC9, SYNE2, KRT18, PTTG1IP, ADISSP, RBM23, ITPA, AXIN1, CYTL1, UBE2S,
SOAT2, NDFIP1, TRPC4AP, HERC6, TM4SF1, NELFB, EMID1, JPT2, PLA1A, TNNI2, RNF220, BRD3, SEPTIN9, SMARCD2, HLA-DRB4, SLC25A11, CDK6, PTPN13, PRPF39, PRKAR1A, ZNF146, TMEM168, MRPL16, ACP6, NIPSNAP1,
IMPDH2, HAUS4, PTPN20, TM7SF3, ATP5MJ, RSAD1, PPM1H, COMMD10, GET1, LAMA5, CLASP2, HSD17B12, FASTKD3, DSG2, PEF1, ACTN1, STX10, DMAC2, C1RL, LRPAP1, NCBP2, FKBP1A, ANAPC1, MYCBP, PPP2R3C,
TFB1M, DUS1L, ANAPC5, EXOSC8, CCNB1IP1, TNIP1, DNAJB6, NUBPL, CRYZ, RPS15, ALDH9A1, EPHA2, CYTH1, PEPD, TRA2B, LSM5, COPS8, EWSR1, COPZ1, CENPN, DHX15, MRPS15, LOC102724428, FIP1L1, F2R,
PDCD2, RPL36AL, CD58, UQCRC1, IPO7, ARF5, ILK, PDSS1, GADD45G, MYH6, TBC1D3G, KRR1, SNAPC1, CCT6A, POLR3K, PCCB, PCTP, MOXD1, TFB2M, OSMR, NAP1L1, LDLR, MICU2, GRHPR, TMEM11,
ESD, ACIN1, POLR2B, HDGFL3, NIP7, PSMB3, USP33, RPS26, COX6B1, ZMYND11, ANKLE2, ATP6V0E2, MVP, SNX5, ARFGAP2, FOSL2, FLNB, HOXA10-HOXA9, KDELR2, SMYD2, NFIL3, MAPK9, HNRNPD, SERBP1, UCKL1,
SUMO2, PSMB5, ISCU, TUBA4A, MED28, AIMP1, MSL1, TCFL5, MRPS16, HACD1, CRYBG1, TMEM38B, WDR83OS, NDRG3, ANP32B, COL4A1, ACY1, CUL4A, LARS2, UQCC1, COL4A2, FAM111A, RPL27, NUP62, RPS4Y1,
PRKAG2, PTGDS, PSMD3, DCAF6, GPN3, CKS2, TM9SF1, CKAP2, CHTOP, UCHL5, EXOC5, CAVIN2, EIF3B, HEATR3, CDC42EP4, BLMH, CEBPZ, PROCR, HMGN2, TSEN2, S100A10, FBLN5, TOMM22, MDH1, LTA4H,
NSMCE4A, CD320, DNAAF2, GMFB, IARS1, TCIM, CCT7, SRP54, HAPSTR1, NRIP3, LACTB2, DNAJC5, CTPS1, STK26, SLC25A3, UGCG, ABCC4, G3BP2, UBA2, GSTP1, PGRMC1, ZNF185, RAB11A, PRDX1, ADSL,
RHOA, PALS1, PDS5A, SNU13, RCHY1, CMPK1, WDR12, RBBP7, IPO5, ENDOG, H2AJ, AK4, ZMYM2, IGF2BP2, UQCRFS1, DMAC2L, MRPL42, SPDL1, YTHDC1, MYL12B, SIAH2, SETBP1, OSBPL9, TRIM6-TRIM34, TRIP10,
PTMA, RAB7A, NAP1L4, NUCKS1, WASF3, ODAM, ATOX1, PRMT5, COQ3, CEP43, CSK, PEX10, HNRNPU, NECAB3, PMPCA, DDB2, CTSH, POLR2I, KDM5D, DYNLRB1, S100PBP, EVL, S100A11, CALM2, DDX46,
NASP, REPIN1, PTGES, NDUFB1, EMC8, SNUPN, LEPROTL1, PPARGC1A, HYAL2, KPTN, SRP72, PRPF3, TFDP1, M6PR, SINHCAF, PDIA5, PAICS, NUS1, TMEM147, TMSB10, SH3TC1, NAPSA, LSM2, GTF2IRD1, SDHC,
HACD3, NSMAF, PLK1, DHCR7, HNRNPAB, FLT3, NDUFA8, USP8, TAC4, MIA, RPL9, SUOX, PRMT3, SPCS1, CD164, GCFC2, SDHAF3, NOL8, RRM1, SLC25A10, ARL10, TMEM135, AMDHD2, RPS10, CABIN1,
KANK1, PNN, TOMM70, GTPBP8, TBCB, ADIPOR2, TMSB4X, NDC1, EEF1A1, MPZL1, NUDT6, ENOPH1, AP2M1, NAE1, MRPS27, ERP29, APEX1, TMEM9B, OGFRL1, S100A3, PPIH, EDF1, VANGL1, RAB4A, RCOR1,
ASAP1, NFS1, DTYMK, LIN7C, MIS18A, DIAPH1, PFKP, SLC30A9, HACL2, THEM6, ATP1A4, BUB3, PAIP1, G6PC3, LARP4, TASP1, SSBP1, TCP1, CEBPA, CLTC, PRKAG1, PSMD8, MRPS34, URM1, LAPTM4B,
SEPTIN2, HSD17B10, DVL1, RAB5B, SLC25A13, CHMP4B, PHB1, DBR1, UBL5, STX16, SAV1, DECR2, SDR39U1, COX6C, GALNT2, YAF2, COPB1, RXYLT1, ECPAS, ATP5MF, TRH, ZBTB25, RPRD2, RPS19, CH25H,
DHX9, RPL41, PPP1CA, PSMA3, BRINP2, PTGES3, SSNA1, BSPRY, NDUFA7, ARHGDIB, ZNHIT3, KANK2, ATP1B3, TSPYL1, SPINK2, GPBP1L1, LARP4B, SPATA20, TAGLN2, KIF23, PIK3R1, STRN4, IFITM1, MRPL58, ODF2,
BTBD3, ARPC5, TSNAX, SGCB, STAT6, SNRPA1, SNRPA, GTF2I, CTSC, DTL, SRSF1, HLA-DRB3, EIF6, ETNK1, FLNA, COA1, REV3L, ERO1A, MZT2B, MCM5, MAP3K1, TUBA1A, GPSM2, MRPL19, RPL23A,
RPS18, KIAA0586, NCSTN, PTCD3, PPIA, DPY19L4, DPH2, RPS27, SREK1, ITGB6, ADNP, RPS13, PPP1CB, ATP5F1D, IL32, MKRN2, PRNP, CDK18, PTBP1, ATP5F1B, RAB5A, RAB5IF, CMC2, NMU, MCM7
